CPD002 PC3 24H-fentiazac-10.0
Homo sapiens, Enrichr library LINCS L1000 Chem Pert

Set type: genes differentially expressed after treatment with a drug or compound
Resource: https://clue.io/

Up-regulated or higher (74):
AKR7A3, AKAP13, HUS1, ITGA2B, PPP1R7, KATNA1, CAST, ZNF451, HLTF, AGER, CDC25B, ARIH2, IGHM, CREB3L1, NEU2, ARL6IP1, ATG9A, PVALB, FRMPD1, XYLB, GNAI3, CWH43, NPTN, GAR1, ATF1,
NPTX1, ATP6V0A2, DNTTIP2, HNRNPH3, SMNDC1, KLF3-AS1, KLHL20, PRAF2, FBLN2, SNRPD3, ARHGEF3, CDC40, DNAI2, CENPN, CCHCR1, DTNB, DCAF8, FSTL3, ZWINT, TMCO1, PREPL, B9D2, BTF3P11, RETREG2, HTR3A,
WASHC3, INTS9, EIF4B, PVR, XK, PTK2B, AZGP1P1, PLCE1, ID4, PTPRC, PCLAF, PRNP, APEH, AAK1, CAPZA2, GUF1, NR2E3, MSX1, APC, SHC1, GGCX, HEBP1, FRZB, HLF

Down-regulated or lower (32):
- SLC35F2 (solute carrier family 35 member F2)
- ADCY2 (adenylate cyclase 2)
- DCC (DCC netrin 1 receptor)
- ZNF287 (zinc finger protein 287)
- BRCA2 (BRCA2 DNA repair associated)
- CASP10 (caspase 10)
- ASGR2 (asialoglycoprotein receptor 2)
- ALPL (alkaline phosphatase, biomineralization associated)
- GATA3 (GATA binding protein 3)
- CD6 (CD6 molecule)
- BBS7 (Bardet-Biedl syndrome 7)
- CYP2A7 (cytochrome P450 family 2 subfamily A member 7)
- CDC14B (cell division cycle 14B)
- DYNLL1 (dynein light chain LC8-type 1)
- AIMP2 (aminoacyl tRNA synthetase complex interacting multifunctional protein 2)
- AURKA (aurora kinase A)
- IL13RA1 (interleukin 13 receptor subunit alpha 1)
- MVB12B (multivesicular body subunit 12B)
- KYAT3 (kynurenine aminotransferase 3)
- ADGRF5 (adhesion G protein-coupled receptor F5)
- ALDH7A1 (aldehyde dehydrogenase 7 family member A1)
- CGREF1 (cell growth regulator with EF-hand domain 1)
- APOC4 (apolipoprotein C4)
- KCNS3 (potassium voltage-gated channel modifier subfamily S member 3)
- DENR (density regulated re-initiation and release factor)
- IKBKB (inhibitor of nuclear factor kappa B kinase subunit beta)
- CACNB1 (calcium voltage-gated channel auxiliary subunit beta 1)
- ARHGAP25 (Rho GTPase activating protein 25)
- HLA-DOA (major histocompatibility complex, class II, DO alpha)
- CH25H (cholesterol 25-hydroxylase)
- APOF (apolipoprotein F)
- NOP14-AS1 (NOP14 antisense RNA 1)
